# BRD-K03015355_-666_A375_6.0_h_10.0_um

Organism: Homo sapiens
Source: Harmonizome dataset LINCS L1000 CMAP Signatures of Differentially Expressed Genes for Small Molecules
Set type: small molecule perturbation
Association: gene-small molecule associations by differential expression of gene following small molecule perturbation
Measurement: gene expression by L1000 assay

Increased expression (18):
ADM ANGPTL2 AREG ARMCX1 BTG2 CHAC1 CITED2 CYTIP DIPK1A DUSP4 FTH1 GREM1 NEB PDE4B PPP1R3C SLC2A5 TBX3 XIST

Decreased expression (16):
- SRPX (sushi repeat containing protein X-linked)
- LAPTM4B (lysosomal protein transmembrane 4 beta)
- TNFRSF21 (TNF receptor superfamily member 21)
- TPM1 (tropomyosin 1)
- MARCKS (myristoylated alanine rich protein kinase C substrate)
- KLF6 (KLF transcription factor 6)
- TNFRSF10B (TNF receptor superfamily member 10b)
- TGFBI (transforming growth factor beta induced)
- EIF5A (eukaryotic translation initiation factor 5A)
- SYBU (syntabulin)
- HMGA2 (high mobility group AT-hook 2)
- CLU (clusterin)
- CD59 (CD59 molecule (CD59 blood group))
- AKAP12 (A-kinase anchoring protein 12)
- PRSS23 (serine protease 23)
- TM4SF1 (transmembrane 4 L six family member 1)
